Set: GSE157594 3 V 7 NICOTINAMIDE MOUSE
Species: Mus musculus
Database: Enrichr library RummaGEO DrugPerturbations 2025
Study: GSE157594
Set type: genes differentially expressed after treatment with a drug or compound
Resource: https://rummageo.com/

Up-regulated or higher (98):
- Abcc3 (ATP-binding cassette, sub-family C member 3)
- Abcg5 (ATP binding cassette subfamily G member 5)
- Ahctf1 (AT hook containing transcription factor 1)
- Ankrd23 (ankyrin repeat domain 23)
- Arhgap5 (Rho GTPase activating protein 5)
- Arl4a (ADP-ribosylation factor-like 4A)
- Arrdc3 (arrestin domain containing 3)
- Atp5mc2 (ATP synthase membrane subunit c locus 2)
- Baz1a (bromodomain adjacent to zinc finger domain 1A)
- Brpf3 (bromodomain and PHD finger containing, 3)
- Camk1d (calcium/calmodulin-dependent protein kinase ID)
- Cpeb2 (cytoplasmic polyadenylation element binding protein 2)
- Cpeb4 (cytoplasmic polyadenylation element binding protein 4)
- Crat (carnitine acetyltransferase)
- Cyp39a1 (cytochrome P450, family 39, subfamily a, polypeptide 1)
- Dcaf6 (DDB1 and CUL4 associated factor 6)
- Ddah1 (dimethylarginine dimethylaminohydrolase 1)
- Ddi2 (DNA-damage inducible protein 2)
- Dennd2b (DENN domain containing 2B)
- Dnase1l3 (deoxyribonuclease 1-like 3)
- Dync1h1 (dynein cytoplasmic 1 heavy chain 1)
- Ehhadh (enoyl-Coenzyme A, hydratase/3-hydroxyacyl Coenzyme A dehydrogenase)
- Epc1 (enhancer of polycomb homolog 1)
- Epc2 (enhancer of polycomb homolog 2)
- F8 (coagulation factor VIII)
- Fbxo21 (F-box protein 21)
- Fgd6 (FYVE, RhoGEF and PH domain containing 6)
- Flt4 (FMS-like tyrosine kinase 4)
- Garre1 (granule associated Rac and RHOG effector 1)
- Gclc (glutamate-cysteine ligase, catalytic subunit)
- Glt1d1 (glycosyltransferase 1 domain containing 1)
- Grpel2 (GrpE-like 2, mitochondrial)
- Gtf2ird1 (general transcription factor II I repeat domain-containing 1)
- Hdc (histidine decarboxylase)
- Hectd1 (HECT domain E3 ubiquitin protein ligase 1)
- Hnf4a (hepatic nuclear factor 4, alpha)
- Hsd17b11 (hydroxysteroid (17-beta) dehydrogenase 11)
- Hsd17b6 (hydroxysteroid (17-beta) dehydrogenase 6)
- Hsdl2 (hydroxysteroid dehydrogenase like 2)
- Id1 (inhibitor of DNA binding 1, HLH protein)
- Igfbp2 (insulin-like growth factor binding protein 2)
- Il1r1 (interleukin 1 receptor, type I)
- Ints6 (integrator complex subunit 6)
- Kdm3a (lysine (K)-specific demethylase 3A)
- Lgals4 (lectin, galactose binding, soluble 4)
- Lpin2 (lipin 2)
- Lrit1 (leucine-rich repeat, immunoglobulin-like and transmembrane domains 1)
- Map4k4 (mitogen-activated protein kinase kinase kinase kinase 4)
- Megf9 (multiple EGF-like-domains 9)
- Mga (MAX gene associated)
- Mia3 (MIA SH3 domain ER export factor 3)
- Mmp28 (matrix metallopeptidase 28 (epilysin))
- Nr2c2 (nuclear receptor subfamily 2, group C, member 2)
- Oit3 (oncoprotein induced transcript 3)
- Phf3 (PHD finger protein 3)
- Pla2g4a (phospholipase A2, group IVA (cytosolic, calcium-dependent))
- Plekha4 (pleckstrin homology domain containing A4)
- Plin4 (perilipin 4)
- Pp2d1 (protein phosphatase 2C-like domain containing 1)
- Ppp2r2d (protein phosphatase 2, regulatory subunit B, delta)
- Ppp4r2 (protein phosphatase 4, regulatory subunit 2)
- Pprc1 (peroxisome proliferative activated receptor, gamma, coactivator-related 1)
- Prdm2 (PR domain containing 2, with ZNF domain)
- Prxl2c (peroxiredoxin like 2C)
- Rab30 (RAB30, member RAS oncogene family)
- Ranbp10 (RAN binding protein 10)
- Rapgef4 (Rap guanine nucleotide exchange factor (GEF) 4)
- Rbm33 (RNA binding motif protein 33)
- Rbpms (RNA binding protein gene with multiple splicing)
- Reps1 (RalBP1 associated Eps domain containing protein)
- Retreg1 (reticulophagy regulator 1)
- Rwdd2a (RWD domain containing 2A)
- Cd36 (CD36 molecule)
- Setd1a (SET domain containing 1A)
- Sh3d19 (SH3 domain protein D19)
- Slc35g1 (solute carrier family 35, member G1)
- Slc39a8 (solute carrier family 39 (metal ion transporter), member 8)
- Slc43a3 (solute carrier family 43, member 3)
- Sox18 (SRY (sex determining region Y)-box 18)
- Sp3 (trans-acting transcription factor 3)
- Spen (spen family transcription repressor)
- Srcap (Snf2-related CREBBP activator protein)
- Sun2 (Sad1 and UNC84 domain containing 2)
- Tab2 (TGF-beta activated kinase 1/MAP3K7 binding protein 2)
- Tbc1d2b (TBC1 domain family, member 2B)
- Tgif1 (TGFB-induced factor homeobox 1)
- Thoc5 (THO complex 5)
- Tinagl1 (tubulointerstitial nephritis antigen-like 1)
- Tlcd4 (TLC domain containing 4)
- Tmc7 (transmembrane channel-like gene family 7)
- Tmem98 (transmembrane protein 98)
- Wbp1l (WW domain binding protein 1 like)
- Wrnip1 (Werner helicase interacting protein 1)
- Zbtb35 (zinc finger and BTB domain containing 35)
- Zc3h6 (zinc finger CCCH type containing 6)
- Zfand4 (zinc finger, AN1-type domain 4)
- Zfp36l2 (zinc finger protein 36, C3H type-like 2)
- ZNF236

Down-regulated or lower (171):
Aacs, Abra, Acot11, Adgra1, Adora1, Alas2, Alpk3, Ambp, Ankrd34b, Apip, Apof, Asb14, Atox1, Atp1a3, Aurkb, Avpi1, Bcas1, Ca5a, Cadm4, Camk2a, Ccdc60, Cebpa, Cela1, Chic1, Chl1,
Chlsn, Chn1, Chrna5, Cldn3, Coa6, Col15a1, Col27a1, Col4a3, Cpe, Cpne9, Cyp2u1, Cyp7a1, Dct, Dcxr, Ddo, Derl3, Dnajc1, Dnal4, Dnph1, Dtymk, Eef2k, Emc9, Erh, Extl1, Fam25a,
Fam47e, Fasn, Fbxl15, Fibin, Fkbp11, Fn3krp, Frrs1l, Fxyd7, Fzd8, Gadd45g, Gamt, Glyctk, Gorasp1, Hdhd3, Hes6, Homer2, Igfals, Ihh, Islr2, Ism2, ISOC2, Jakmip3, Jph3, Kcna1, Kcnc2,
Kcnk10, Kcnmb4, Kctd14, Kctd7, Kif1a, Kif5a, Leap2, Lect2, Lrg1, Lrtm1, Macrod1, Mafb, Map2k3, Me3, Meak7, Miga2, Mmp19, Moxd1, Mpst, Mtfp1, Mvd, Mvk, Ndrg4, Nherf1, Nit2,
Nnmt, Nptxr, Nrep, Ntn3, Nudt14, Nudt7, Oaf, Oat, Olig1, Palm, Pcdhac2, Pck1, Pdxp, Pfn4, Phyhd1, Pla2g15, Plp1, Polr2l, Prkcb, Prodh2, Prok1, Prxl2b, Psmb9, Psmg3, Ptprn2,
Pxmp2, Qng1, Qsox1, Rab4b, Rarres1, Rhbg, Rims4, Rph3a, Rpl22l1, S100a10, Sbspon, Scn1a, Serpina12, Shmt1, Slc13a3, Slc20a1, Slc22a7, Slc23a2, Slc25a25, Slc25a45, Slc33a2, Sat2, Slc39a5, Slc46a3, Smco4,
Snap25, Snrpn, Spata2l, Spns2, Syne4, Tbcc, Tcta, Thrsp, Tmc3, Tmem254, Tmem59l, Tmem86b, Tomm40, Tradd, Trim7, Tsc22d1, Tspan4, Tubb4a, Xirp1, Zbtb20, Znrd2
